LJP009 HA1E 24H-PF 573228-10
Homo sapiens, Enrichr library LINCS L1000 Chem Pert

Set type: genes differentially expressed after treatment with a drug or compound
Resource: https://clue.io/

Up-regulated or higher (40):
ADIRF, ASPN, C6orf62, CCNG2, CD9, CES2, CHI3L1, CHRDL1, CLU, CXADR, DAXX, ENAH, FLNA, FOLR1, GAS1, GPNMB, H1-2, H2AC6, H2BC12, H2BC12L, H2BC5, IFRD2, NFATC3, NPIPB3, P4HTM,
PALLD, PCSK1N, PTN, RAB9A, RANBP9, RGL1, RRAGD, SCARB2, SHC1, SLC39A8, TM7SF2, TMT1A, TUBB2B, WDTC1, WFS1

Down-regulated or lower (42):
KMO FCGR1BP MRPL12 SERPINB2 FXYD5 AMIGO2 MOK MRPL57 DCLK1 DLK1 KCNE4 FGFR2 FABP7 TM4SF1 PUF60 SMARCA1 CCND1 S100P PIP SNAI2 CCNE2 STAR CTSZ GLRX SORL1
FOSL1 PNP CX3CR1 RNASE1 TCF21 ARHGDIB MMP7 TNFAIP3 ENG SERPINE2 PRKAG2 MYC ASPH PYCR1 FCER1G RAPGEF5 EMP1
